Organism: Homo sapiens
Source: Harmonizome dataset LINCS L1000 CMAP Chemical Perturbation Consensus Signatures
Set type: small molecule perturbation
Association: gene-small molecule associations by differential expression of gene following small molecule perturbation
Measurement: gene expression by L1000 assay

Increased expression (198):
ZNF606, WWOX, PPIA, TMPRSS2, EIF2AK3, PARD6B, CCN5, COL16A1, LYPD1, TRIB2, TPST1, MXRA7, ATP6V1B1, NKX3-1, ARG2, HSPB8, AREL1, BRDT, PTGES, TMEM100, FNDC8, SAR1A, FBLN1, CDC14B, PENK,
STK17A, USP20, GAPVD1, CLOCK, ASTN2, HOXD3, BPGM, EPHA3, FZD1, BCL7B, PDIA2, ASAP2, BLK, SPATA6, PLEKHF1, ERMP1, LIFR, TSSK1B, ANPEP, CDS1, GALNT1, TNFSF14, GMPR, PDGFRA, SKIC2,
TBP, DNALI1, EOGT, ZNF304, KLK3, NEDD4L, VPS41, ATMIN, HMCES, SLC16A7, HSPA4L, ZNF410, NCALD, POLR2B, SORBS1, PPIE, TATDN2, TUBB2B, SLC30A5, LUZP1, TMSB10, SHCBP1L, PDCL, FECH, GAREM1,
ATP6V0A4, OXCT1, ROBO1, ENTPD4, C9orf78, SMURF1, KLK2, IFT140, PPFIBP1, FKBP1B, PLA2G15, UST, KAZN, STK3, SGPL1, SMARCA4, SEPTIN7, CBLB, LGALS3, TRIM38, MAP3K4, BEST1, APPBP2, JTB, TMEM184C,
RASAL2, SMIM7, ALG6, CD22, DNAH17, SLC48A1, PLLP, ABCC4, PSME4, ICAM4, PHTF1, IRF4, ZNF468, C2orf42, TNFRSF9, SLC14A1, DDX4, CXCL6, KLK11, ZNF14, CRNKL1, ZBTB43, HOXA1, SHOX2, UGCG,
POU3F4, KLHL24, WDR41, MTOR, EGFR, CCDC186, CRY1, S1PR2, SRD5A3, EPB42, FOLR3, PGM3, COL14A1, TBC1D12, MKRN1, HECA, SLC4A7, ENDOG, DPYSL3, MIOS, CHUK, COLQ, TENM4, DECR1, SELENBP1,
ELAC2, RECK, CHKA, UBE2D1, ZMPSTE24, DCN, KLRF1, CDH22, PDE9A, ASAP3, ATG2B, IL1RAP, EPYC, ALX3, WIPI2, ZNF556, CCDC70, CCPG1, ASXL1, AHR, SULT1C2, KDM4D, PANK3, PTPRA, SLC19A2,
PSPH, CCN4, CT62, MAST4, HOMER1, FIP1L1, DNASE1, ALDH1A3, UBOX5, JAG1, AK1, PDCD2, UPK3A, MAP3K13, KLHL36, TSPYL1, PAQR3, MAGI2, PRKACG, ELF4, MAPKBP1, APOB, CPQ

Decreased expression (301):
SNRPF DIPK2B SCCPDH PFN1 RALB PSMA7 EYA3 USH1C ETFA ZC3H7B PSMD1 IFNA7 PDCD5 OR2C1 SLC2A4RG CCNP GFRA4 PSMD8 AAMP KRTAP5-8 HILPDA MAS1 PTMA FKBP15 GPR52
NEUROD6 RNF185 TOMM22 MPHOSPH6 GPA33 ADRM1 IFNA14 MRPS18B EIF2S2 EEF1B2 SNRNP40 PSMB6 OR52A1 OR2W1 TPX2 VPS53 TTC22 ATP5MC2 F2RL2 GABRA1 ACVR2B-AS1 P2RY4 PDAP1 ARHGEF38 SNRPA
HAO2 SRSF7 KCNA4 HJURP RSL1D1 PDCD1LG2 SERTAD3 LAD1 GDF9 STARD13 CEP41 SNRPE UCKL1 TXN XRCC5 ATP5MC3 ATP5PD IFNA4 DTYMK NEU3 IFNA10 TAS2R7 SSX7 EIF4EBP1 DIDO1
MYO15B LCT APOBEC1 STK25 BDH1 DNAJC7 NPY6RP JAK3 HAUS5 RAB5C C1QBP SIRT6 PCBP2 STX16 SLC8A2 ANKRD34C ZNF507 NRBP1 SLC30A3 CTNNA3 DYNC1I2 MRPL19 GABRA5 ZNF207 NDUFB3
YWHAH ATP5F1C RAB11FIP3 DYSF EIF3M OTUB1 KMO BMX PPFIA2 KRTAP4-7 CDX1 TUBB2A IMPG2 FOXE3 STARD5 MMP11 RAB3B CCDC177 SYT2 TAS2R14 FLI1 DUSP1 HHLA1 NUCLEOLIN IFNA21
TLR8 GREM1 RPL38 RPS26 TMPO CCRL2 ADAMTS12 EOLA2-DT OR2S2 GABRD NPM1 NUP85 SFTPB EIF3K SV2B NEDD8 NOL12 LUZP2 H2BC3 KLF8 ADRA1D SFTPC OLA1 GIGYF2 GTF2H1
ATIC MDM4 SIT1 HOXC11 DNAJA2 HTN3 LILRB1 CZIB RPS17 CNTLN ATG7 ARHGDIA MRPS34 LIMD1 LRRC37A4P CD80 POLR2E ZYX GSE1 SIRAL2 PCBP1 COPS6 TIMM13 EIF4B DPY19L2P2
MEFV UGT2B28 RABL6 MRPS11 COMMD9 OPRK1 HRH3 RIC3 ADAMTS6 GPR50 MRPL4 CORO1C NETO2 NDUFA10 AKR1A1 SIGLEC5 NDUFB4 ILKAP NAP1L1 CACNA1F KIR2DL4 RASA4 PTPRO GPR3 SLC29A1
ART4 PLSCR4 TAS2R13 GH2 MELK OR5I1 OR7A5 CDH12 TSHR RBFA HTN1 ITFG1 ARHGEF16 AVPR1B HDHD5 HMGA1 GJB4 PDHB RANBP1 KAT2A CCL18 PCDHGB5 MS4A2 SSBP1 CD5
STARD8 NIPAL2 ART1 MYO7A ESD DHX38 TMEM176A SERPINA1 EFCAB14 CACNB2 NHEJ1 MACROH2A1 PAQR6 DLGAP2 MTERF4 CNR2 TRPM6 ZNF286A FAM76A GREB1L PLEKHJ1 LINS1 INA RASL10A MRPL58
MSRA CAPZB MC5R NOP10 EIF2B3 MAGEA10 MRPL33 PLCL1 BAK1 HS1BP3 GPLD1 CXCR6 TSPAN32 DSCR4 FGF5 PPM1F CBLN1 UBAP2L PRMT5 NDUFS3 KPNB1 GRIN2C SHC1 CPA3 RAB32
SYNGR2 TPI1 ASPH ACE UBIAD1 MC4R GRPR ADSL LENEP DHDDS ANAPC15 DHRS9 CPN1 METAP2 WASHC3 TUB CEACAM4 CCR5 NDUFB6 RARS1 MRPS7 ATP5MG ZMYND8 KCNA3 RAC2
ELF1

Gene list: BRD-K69152679
